CPC012 MCF7 6H-BRD-K72238567-10.0
Homo sapiens, Enrichr library LINCS L1000 Chem Pert

Set type: genes differentially expressed after treatment with a drug or compound
Resource: https://clue.io/

Up-regulated or higher (131):
GNG5, TCF12, HSPG2, CD3E, RADX, OPRPN, NOTCH2, CLCNKB, DTNA, IL16, CTBP2, ID4, BAHCC1, MPP3, EPS8L2, NRF1, ALDOA, TM4SF1, ATOSB, CDC42EP4, L1CAM, CLOCK, G3BP2, HAVCR1, NR4A3,
ASS1, DTX2, IFNW1, KCTD7, KIF22, IGF2R, CAMK2B, MFNG, CPSF7, ATP6V0A1, KCNQ2, CA4, ADAM17, HNRNPA3, ERG, NOX1, NPAS2, ACAA2, TSSK2, BCL6, NPM1, KLHL27, KIF17, HAX1, CD52,
NR0B1, NSUN6, PLA2G2E, BABAM2, CAPN10, CAPN1, IL22RA1, IGFALS, KCNA2, ADSL, ID3, B3GNT3, ZFAND5, NAP1L1, IFI44L, KIR3DL1, IL12A, PACC1, IQCC, F3, GJD2, PPID, EID1, PTPN22, GPR85,
MAPRE3, BCKDHB, PRAMEF11, RGS9, TMEM161A, WWC2, IPPK, AURKA, PRDM5, CXCR5, TBC1D1, CYP51A1, NOS2, IQCH, JUN, AAGAB, NTRK2, TG, CLEC1B, TM9SF1, EPOR, LILRB3, INPP5D, DPT, PTPN13,
COLGALT2, ITGA4, AGER, PRPF18, KRT5, HBB, DICER1, DMWD, KDM4A, ABCF2, ECPAS, HUS1, IER3IP1, ANGPT2, TAF1D, SHTN1, ASAP2, ABCC5, DOCK6, ITGB4, PTMA, PHC1, ZBTB24, ALDH9A1, NR0B2,
COMMD8, CNOT8, RETSAT, COL4A3, COPZ1, ADCY9

Down-regulated or lower (166):
A1CF, ABCF1, ABLIM1, ADAMTSL3, ADCK2, ADH5, AIPL1, AKAP13, ALDOC, AMACR, ANGPTL2, ANKRD10, ANKRD36BP2, ANKRD40, ANXA11, ANXA5, AOC4P, APOE, APOO, AQP1, AQP3, AQP4, ARG2, ARID3B, ARID5B,
ARIH2, ARL4D, ARL6IP4, ASMT, ASMTL-AS1, ATG9A, ATP2C1, ATP9A, AURKB, AVPR1A, B3GNT1, B4GALT1, BABAM2, BASP1, BBS9, BMP2K, BNIP3L, BSPRY, CALCOCO1, CALM1, CALU, CAMK2B, CAMKK2, CAPNS1, CAPRIN1,
CARMIL1, CASP3, CBR3, CCN2, CCNT2, CCR2, CCT8, CD33, CD3G, CD4, CD6, CD84, CDC34, CDH15, CDKN1C, CEP112, CHD3, CIAO3, CIB2, CKB, CNIH1, COL6A1, COPB2, CPSF1, CREB3L1,
CREBBP, CREBZF, CSN3, CSNK2A1, CYLD, CYP27B1, DAXX, DDB2, DEPDC1, DEPDC5, DHX34, DIAPH3, DNAAF2, DNAJA3, DUS1L, EDNRB, EED, EEF1D, EGFR, EID1, ELF5, ERAP1, ESRRA, EVL, FBRS,
FDFT1, FERMT2, FFAR3, FGF6, FKBP4, FLT3LG, FOXC2, FUT3, GADD45A, GARRE1, GJB1, GNPDA1, GOLGA2, GPR31, HADHB, HAMP, HAND2, HCG4, HDGFL3, HEG1, HFE, HIF1AN, HIKESHI, HNRNPDL, HROB,
HSPH1, ICAM3, IGHM, IPO13, ISOC1, JADE2, JMJD6, KIF14, KLHL21, LINC00588, LIPA, LPGAT1, METRN, MNAT1, MYLK, NUP93, NUSAP1, OPLAH, OXA1L, OXSR1, PHGDH, PLSCR4, PLXNA1, PSMD2, PSPH,
RAC2, RALA, RPN1, SKIC2, SLC25A14, SMNDC1, SORBS3, SPAG7, STAT3, STAT5B, TFDP1, TMCO1, TMEM97, TSR3, USP14, ZNF586
